Gene set: 4EGI-1_NCI-H1573
Species: Homo sapiens
Database: Harmonizome dataset Tahoe Therapeutics Tahoe 100M Perturbation Atlas
Description: 4EGI-1 perturbation in NCI-H1573 cell line (Tahoe Therapeutics)
Set type: drug perturbation
Association: gene-drug perturbation associations by differential expression of gene following drug perturbation
Measurement: gene expression by RNA-seq

Increased expression (100):
- EGFR (epidermal growth factor receptor)
- SLTM (SAFB like transcription modulator)
- SOD2 (superoxide dismutase 2)
- MCTP1 (multiple C2 and transmembrane domain containing 1)
- CEMIP (cell migration inducing hyaluronidase 1)
- HSP90B1 (heat shock protein 90 beta family member 1)
- GULP1 (GULP PTB domain containing engulfment adaptor 1)
- AGO2 (argonaute RISC catalytic component 2)
- ELL2 (elongation factor for RNA polymerase II 2)
- CES1 (carboxylesterase 1)
- HIVEP2 (HIVEP zinc finger 2)
- STC1 (stanniocalcin 1)
- PHLDA1 (pleckstrin homology like domain family A member 1)
- KCNMA1 (potassium calcium-activated channel subfamily M alpha 1)
- FTH1 (ferritin heavy chain 1)
- NAMPT (nicotinamide phosphoribosyltransferase)
- CAPZA2 (capping actin protein of muscle Z-line subunit alpha 2)
- GBE1 (1,4-alpha-glucan branching enzyme 1)
- RAD51B (RAD51 paralog B)
- FNIP1 (folliculin interacting protein 1)
- EEF2 (eukaryotic translation elongation factor 2)
- SPAG9 (sperm associated antigen 9)
- PABPC1 (poly(A) binding protein cytoplasmic 1)
- HSPA8 (heat shock protein family A (Hsp70) member 8)
- CANX (calnexin)
- DNAJC3 (DnaJ heat shock protein family (Hsp40) member C3)
- BACE2 (beta-secretase 2)
- BMP6 (bone morphogenetic protein 6)
- ITGA2 (integrin subunit alpha 2)
- HOOK2 (hook microtubule tethering protein 2)
- NEDD4L (NEDD4 like E3 ubiquitin protein ligase)
- ABTB2 (ankyrin repeat and BTB domain containing 2)
- CYP24A1 (cytochrome P450 family 24 subfamily A member 1)
- HYOU1 (hypoxia up-regulated 1)
- SLC9D1 (solute carrier family 9 member D1)
- ARRDC3 (arrestin domain containing 3)
- TBC1D22A (TBC1 domain family member 22A)
- HDAC9 (histone deacetylase 9)
- ARIH1 (ariadne RBR E3 ubiquitin protein ligase 1)
- ATXN1 (ataxin 1)
- DYNC1H1 (dynein cytoplasmic 1 heavy chain 1)
- STAT1 (signal transducer and activator of transcription 1)
- SP100 (SP100 nuclear body protein)
- SAMD4A (sterile alpha motif domain containing 4A)
- HECTD1 (HECT domain E3 ubiquitin protein ligase 1)
- ZNF292 (zinc finger protein 292)
- VPS13C (vacuolar protein sorting 13 homolog C)
- FHIP1A (FHF complex subunit HOOK interacting protein 1A)
- KIAA1217 (KIAA1217)
- RALGAPA2 (Ral GTPase activating protein catalytic subunit alpha 2)
- SMAD3 (SMAD family member 3)
- COPA (coat protein complex I subunit alpha)
- NR3C1 (nuclear receptor subfamily 3 group C member 1)
- UVRAG (UV radiation resistance associated)
- ANKRD10 (ankyrin repeat domain 10)
- TMED2 (transmembrane p24 trafficking protein 2)
- NGLY1 (N-glycanase 1)
- PAPOLA (poly(A) polymerase alpha)
- CCNG2 (cyclin G2)
- PDIA3 (protein disulfide isomerase family A member 3)
- ANXA5 (annexin A5)
- MYO5B (myosin VB)
- OGT (O-linked N-acetylglucosamine (GlcNAc) transferase)
- GOLGB1 (golgin B1)
- RABGEF1 (RAB guanine nucleotide exchange factor 1)
- SPIRE1 (spire type actin nucleation factor 1)
- SEC31A (SEC31 homolog A, COPII component)
- SMG1 (SMG1 nonsense mediated mRNA decay associated PI3K related kinase)
- SLC35F5 (solute carrier family 35 member F5)
- EIF4B (eukaryotic translation initiation factor 4B)
- LYST (lysosomal trafficking regulator)
- GPC5 (glypican 5)
- PTGS2 (prostaglandin-endoperoxide synthase 2)
- RUNX1 (RUNX family transcription factor 1)
- USP9X (ubiquitin specific peptidase 9 X-linked)
- P4HB (prolyl 4-hydroxylase subunit beta)
- ITSN2 (intersectin 2)
- PHF3 (PHD finger protein 3)
- KIZ (kizuna centrosomal protein)
- FZR1 (fizzy and cell division cycle 20 related 1)
- ARCN1 (archain 1 coat protein complex I subunit delta)
- KLHL24 (kelch like family member 24)
- EYA2 (EYA transcriptional coactivator and phosphatase 2)
- BICD1 (BICD cargo adaptor 1)
- PCCA (propionyl-CoA carboxylase subunit alpha)
- HBP1 (HMG-box transcription factor 1)
- CYLD (CYLD lysine 63 deubiquitinase)
- CNNM2 (cyclin and CBS domain divalent metal cation transport mediator 2)
- PRELID2 (PRELI domain containing 2)
- DTNA (dystrobrevin alpha)
- PHC3 (polyhomeotic homolog 3)
- ZEB1 (zinc finger E-box binding homeobox 1)
- CDCP1 (CUB domain containing protein 1)
- ZBTB1 (zinc finger and BTB domain containing 1)
- SAMD5 (sterile alpha motif domain containing 5)
- SF3B1 (splicing factor 3b subunit 1)
- EEF1A1 (eukaryotic translation elongation factor 1 alpha 1)
- GPATCH2L (G-patch domain containing 2 like)
- HMGA2 (high mobility group AT-hook 2)
- ARFGEF3 (ARFGEF family member 3)

Decreased expression (100):
- TMSB10 (thymosin beta 10)
- ASPH (aspartate beta-hydroxylase)
- TXNRD1 (thioredoxin reductase 1)
- PTPRM (protein tyrosine phosphatase receptor type M)
- LMO7 (LIM domain 7)
- CAV1 (caveolin 1)
- GAPDH (glyceraldehyde-3-phosphate dehydrogenase)
- ACTG1 (actin gamma 1)
- SCEL (sciellin)
- MT2A (metallothionein 2A)
- CEACAM6 (CEA cell adhesion molecule 6)
- S100A10 (S100 calcium binding protein A10)
- PDE4D (phosphodiesterase 4D)
- TPT1 (tumor protein, translationally-controlled 1)
- LAMA4 (laminin subunit alpha 4)
- ANXA2 (annexin A2)
- PTMA (prothymosin alpha)
- OSMR (oncostatin M receptor)
- FTL (ferritin light chain)
- VCL (vinculin)
- CD55 (CD55 molecule (Cromer blood group))
- CST3 (cystatin C)
- EGR1 (early growth response 1)
- RPL35A (ribosomal protein L35a)
- PKM (pyruvate kinase M1/2)
- MYL12A (myosin light chain 12A)
- EFNA5 (ephrin A5)
- CALM1 (calmodulin 1)
- THSD4 (thrombospondin type 1 domain containing 4)
- SLC7A11 (solute carrier family 7 member 11)
- MAML3 (mastermind like transcriptional coactivator 3)
- PDLIM5 (PDZ and LIM domain 5)
- ITGB1 (integrin subunit beta 1)
- AREG (amphiregulin)
- CEACAM5 (CEA cell adhesion molecule 5)
- SEC61G (SEC61 translocon subunit gamma)
- IGFBP5 (insulin like growth factor binding protein 5)
- HSP90AA1 (heat shock protein 90 alpha family class A member 1)
- KRT7 (keratin 7)
- CCND1 (cyclin D1)
- RAB10 (RAB10, member RAS oncogene family)
- AGAP1 (ArfGAP with GTPase domain, ankyrin repeat and PH domain 1)
- RPL37A (ribosomal protein L37a)
- SLC38A1 (solute carrier family 38 member 1)
- ZMYND8 (zinc finger MYND-type containing 8)
- FLNB (filamin B)
- YWHAB (tyrosine 3-monooxygenase/tryptophan 5-monooxygenase activation protein beta)
- PHLDB2 (pleckstrin homology like domain family B member 2)
- RAB27B (RAB27B, member RAS oncogene family)
- KRT8 (keratin 8)
- ATP1B1 (ATPase Na+/K+ transporting subunit beta 1)
- PRKCA (protein kinase C alpha)
- WSB1 (WD repeat and SOCS box containing 1)
- IFI6 (interferon alpha inducible protein 6)
- RPS24 (ribosomal protein S24)
- ARHGAP32 (Rho GTPase activating protein 32)
- GCLC (glutamate-cysteine ligase catalytic subunit)
- AKR1C1 (aldo-keto reductase family 1 member C1)
- SCD (stearoyl-CoA desaturase)
- LDHA (lactate dehydrogenase A)
- RBM25 (RNA binding motif protein 25)
- IGFBP3 (insulin like growth factor binding protein 3)
- LAMC2 (laminin subunit gamma 2)
- TBC1D8 (TBC1 domain family member 8)
- SLC38A2 (solute carrier family 38 member 2)
- CUX1 (cut like homeobox 1)
- ABL2 (ABL proto-oncogene 2, non-receptor tyrosine kinase)
- NUCKS1 (nuclear casein kinase and cyclin dependent kinase substrate 1)
- RIN2 (Ras and Rab interactor 2)
- RPS3 (ribosomal protein S3)
- YWHAZ (tyrosine 3-monooxygenase/tryptophan 5-monooxygenase activation protein zeta)
- RPS8 (ribosomal protein S8)
- S100A6 (S100 calcium binding protein A6)
- SEMA3C (semaphorin 3C)
- S100A11 (S100 calcium binding protein A11)
- RIMS2 (regulating synaptic membrane exocytosis 2)
- POTEF (POTE ankyrin domain family member F)
- RPS25 (ribosomal protein S25)
- MYL12B (myosin light chain 12B)
- TNS3 (tensin 3)
- NABP1 (nucleic acid binding protein 1)
- PCED1B (PC-esterase domain containing 1B)
- S100P (S100 calcium binding protein P)
- KRT19 (keratin 19)
- EIF4G3 (eukaryotic translation initiation factor 4 gamma 3)
- CMIP (c-Maf inducing protein)
- PRDX1 (peroxiredoxin 1)
- TJP1 (tight junction protein 1)
- S100A9 (S100 calcium binding protein A9)
- PGK1 (phosphoglycerate kinase 1)
- AP1S3 (adaptor related protein complex 1 subunit sigma 3)
- H1-0 (H1.0 linker histone)
- CTNND1 (catenin delta 1)
- SDC1 (syndecan 1)
- LRP1B (LDL receptor related protein 1B)
- IER3 (immediate early response 3)
- LOC102724023 (glutamine amidotransferase class 1 domain containing 3B)
- MCU (mitochondrial calcium uniporter)
- RPS29 (ribosomal protein S29)
- HLA-B (major histocompatibility complex, class I, B)
